Organism: Homo sapiens
Source: Enrichr library LINCS L1000 Chem Pert
Set type: genes differentially expressed after treatment with a drug or compound
Resource: https://clue.io/

Up-regulated or higher (29):
ADCY2 ADD3 ARMH3 ARSD ATRAID C5 CALM1 CDC14A COL4A3 CTBP2 CTNNA1 DGAT1 DNAJC9 FBXO9 FZD1 FZD2 GFAP GINS3 GLRX GPLD1 IL13RA1 IL27RA KIAA0753 PPP2R3C RAB11FIP2
RPA2 SLC5A6 TACC2 WNT6

Down-regulated or lower (75):
ABL1, ACAA2, ADAM17, ADRA1A, AHNAK, AKIRIN2-AS1, AKR1A1, ALDH9A1, ALDOA, ARHGAP28, ASAP3, ASIC2, ASPH, ATF1, ATOX1, ATRX, BCAR3, BLTP1, BNC2, BRWD1, BTD, C2CD2, CA12, CBFA2T2, CCL18,
CCL19, CCL8, CD163, CDK5R1, CFAP45, CHRNA5, CIZ1, CLCN7, CLDN7, CLEC1B, CLTA, COPE, COPZ1, CUL4B, DECR1, DIPK2B, DLGAP4, DPF2, DRD1, DSG2, ESR1, FOXG1, FPGS, GGA2, GP2,
GYG2, HEBP1, HIRA, HMGA2, HNRNPH3, HOXA11, HSPG2, IGHM, IL16, IQCH, MBOAT7, MPP3, NAXD, NOTCH1, OPLAH, PLEKHH3, PPID, PPP1CA, PRKCI, PTPN13, TRAPPC13, UBR7, XBP1, ZFAND5, ZNF821

Gene list: CPC006 MDST8 6H-BRD-K15563106-177.6
